Set: KCNK13
Species: Homo sapiens
Database: Harmonizome dataset LINCS L1000 CMAP CRISPR Knockout Consensus Signatures
Description: potassium two pore domain channel subfamily K member 13 (NCBI Entrez Gene Database, 56659)
Link: https://ncbi.nlm.nih.gov/gene/56659
Set type: gene perturbation
Association: gene-gene associations by differential expression of gene A following perturbation of gene B
Measurement: gene expression by L1000 assay

Increased expression (250):
WDR7 MAP7 XIC BASP1 DLK1 PUF60 CXCL14 NUSAP1 RRAGA SRC CTBP2 CA2 BGN PBX3 LSM5 COQ8A TTC39A MARCKS SIRT3 OLFML2B PDGFD PNMA2 THBS1 TSPYL5 ACAA2
CILP PDGFRL VPS4B RNF167 MCM5 COMP DDAH1 SPINT1 ATP8B1 SLC38A1 ALCAM LRRC15 SMCO4 TYMS AREG CIT PRPF4 NOTCH1 CPA3 CDC20 LRP2 GJA1 TXLNA THBS4 PCP4
PRKDC FBN2 PEG10 IGLL1 CX3CR1 FSCN1 DCX ENPP1 DAB2 SCRIB HNRNPM PLXNC1 KLK5 BOP1 CBX1 CACNA2D2 CD320 ZNF160 TSPO SMC1A SLC66A2 KPNA2 MCM7 THY1 COL3A1
HNRNPD NARS1 TUBB4B NEFM MTUS1 SCUBE2 SLC26A3 CHST15 BAHCC1 KRT14 HMGB2 CLIC3 CPSF1 POSTN MPRIP ANPEP MCM4 PCK1 CAPN6 DHCR24 AEBP1 CSF2RB PRTN3 OAT ICAM2
PRSS3 NTRK2 LMNB2 GAREM1 NAV2 EFNB2 ADCY2 SERPINI1 MYH9 TTN IRX5 ENG ACTA1 TNNT1 H1-10 KLHL41 MINK1 SNX7 PLAGL1 BRCA1 CYFIP2 DCLK1 GPSM2 AMOTL2 APOLD1
CKM LPCAT1 TXNL1 SLC39A4 TXNL4A ABHD2 PROS1 COL6A3 FBXW12 ABAT ATP2A3 H2AX DPYSL2 SPINT2 HMGCS1 H1-0 H2AZ1 MCM2 ADD3 PNPLA6 PLXNA2 MFAP2 PTPRE PMM2 HELLS
CBX5 IFRD2 GARS1 EFHD2 EREG TNFAIP6 TIMM22 USP22 HMGN3 AZGP1 LY6E PLIN2 MAP3K5 REG1B CLC PCSK1 ANK2 MICAL2 PGF GAS1 ZBTB18 CPE COL5A1 ABCC5 SCG5
TES VPREB3 SERPINA1 ARHGEF18 PTBP1 PLXND1 RRM1 TSPYL4 LPAR1 GOLM1 SIRPA CDH1 PTPRD LDOC1 TUBA4A DGKZ NPIPB3 NEDD4L PLEKHM1 FTO ISYNA1 MYO1D DSC1 PSMD2 ZC3H13
NUDC ZWINT DYNC1H1 ADNP2 TCIRG1 PRUNE2 MMP3 PPP3CA PRR11 MYL1 FASN JAG2 CLIP2 DDC XPNPEP1 COL4A3 ARMCX1 MEG3 RUFY3 CHGB HERC2 RASGRP3 TLE4 RANGAP1 PTPRK
CXXC1 PKM SH3BGRL3 FOCAD DSC2 IMPA2 HAUS2 TOX COL2A1 HMGB3 HNRNPA2B1 CD79A TCF7L2 RAD21 PPP2R3A PXDN FMO1 TNNI2 STXBP2 ADGRF5 TUBA1A PKD1P1 PDCD4 REG3A SGSM2

Decreased expression (249):
CXCL8, RPS4Y1, MAGEA3, KYNU, FEZ1, GAPDH, KRT13, CES1, SSBP2, CCL20, KRT19, S100A9, CSRP3, FXYD3, AKAP8, TGM2, HBB, DEFB1, COPS7A, S100A8, GYPC, KDM5D, LPAR6, DHRS3, SSX1,
EIF1AY, CHRDL1, KLRB1, CSTA, IFI44L, TACSTD2, ERAP2, LCN2, TNIP1, TFPI, SLPI, ADH1B, IFI16, ITGAE, BST2, TFAP2C, CYP4B1, MECOM, FOXF1, SHROOM2, TSPAN1, C1S, ESR1, TSPAN13, MAGEA12,
CAMK2N1, FUCA1, SCD5, ANXA1, ABCG2, CD99, CASP8, LINC00623, BLVRB, TSPAN6, LEPR, TMT1A, S100A2, APOC2, MUC4, IFI27, PLCB1, DMTF1, WNT5A, TCIM, BCHE, CTTN, LY96, ALDH1A3, DDX3Y,
ARPC3, SNHG32, SERPINA3, UFC1, IGF2BP3, TCN1, CARMIL1, PRAME, CD48, DCBLD2, GSTT1, H2AC25, HACD1, PTCH1, ENO2, SLC4A1, PITPNC1, MOXD1, WFDC2, SCGB1A1, ACTG2, SERPINF1, SFRP1, NQO1, SLC2A1,
HCRT, HLA-B, MGST3, PRKD3, SELENBP1, CETN2, CLEC2B, FOXF2, MX2, BMP4, SPRR3, S100P, IRF8, LPXN, IL1RN, UBE2E1, TMEM100, IFI44, TMPRSS4, C3, ZNF277, COMMD10, PLTP, ANXA2, BAALC,
TNFSF10, DYNLT1, CD46, CCNG1, CD53, LY86, RESF1, GPRC5C, ANXA2P2, CDC42, C1R, MICA, EPS8, CP, OPTN, IL6ST, CFHR2, RIOX2, C7, PITX1, ADAM10, GSTK1, DRC9, EYA2, STAM,
ATF3, PRDX2, S100A11, CCL2, MAGEA1, ABI1, PIR, SSR4, STIMATE, ORM1, TARBP1, S100B, CASP2, ARHGEF3, KRCC1, DHTKD1, PARP4, ITK, KRT15, RHOA, RGS10, MAGEC2, PTPRZ1, MAL, LMO2,
ADPRM, CD2, BBOF1, ARHGAP12, MGP, NMD3, ACOT13, TSPAN31, ID2, CD34, TMEM243, OLFM1, CFH, NDUFS4, BPHL, NELL2, H2AC8, PFDN5, ABHD4, NDUFB1, BBS4, ZMAT3, FOXD1, TMEM14B, TRAF4,
AMMECR1, HSPB8, PDK1, SLC22A4, PHYH, IKZF1, ARL1, RPL36AL, AKR1C2, GPX3, NMRK1, CD3D, NDUFA3, ACKR1, GPM6B, TGFBR2, EIF2S3, SAA4, GZMA, SAMHD1, TRIM22, KCTD20, AHSP, RAD23A, BAG2,
COXFA4, ARPC5, AKR1B10, CNPY3, PIGB, SYNGR3, NRN1, NDUFB5, CIB1, HSD17B2, TAGLN2, EFHC1, CLIC1, PHLDA2, RAB13, TRIM38, AHNAK, RSL24D1, FMO3, HOMER2, SLC1A3, CFI, ALAS2, COMMD3
